BRD-K64890080_BI-2536_HCC515_24_h_1.11_um
Homo sapiens, Harmonizome dataset LINCS L1000 CMAP Signatures of Differentially Expressed Genes for Small Molecules

Set type: small molecule perturbation
Association: gene-small molecule associations by differential expression of gene following small molecule perturbation
Measurement: gene expression by L1000 assay

Increased expression (78):
- RGS10 (regulator of G protein signaling 10)
- DDX3Y (DEAD-box helicase 3 Y-linked)
- FOS (Fos proto-oncogene, AP-1 transcription factor subunit)
- H2BC7 (H2B clustered histone 7)
- AKAP13 (A-kinase anchoring protein 13)
- IFIT1 (interferon induced protein with tetratricopeptide repeats 1)
- HERC5 (HECT and RLD domain containing E3 ubiquitin protein ligase 5)
- RTN3 (reticulon 3)
- GOLGA8H (golgin A8 family member H)
- TSPYL5 (TSPY like 5)
- EPHX1 (epoxide hydrolase 1)
- 1060P11.3
- MXD4 (MAX dimerization protein 4)
- FTH1 (ferritin heavy chain 1)
- SIDT2 (SID1 transmembrane family member 2)
- FOLR1 (folate receptor alpha)
- SESN1 (sestrin 1)
- CDC25B (cell division cycle 25B)
- HSPA1A (heat shock protein family A (Hsp70) member 1A)
- INSR (insulin receptor)
- TFF1 (trefoil factor 1)
- H2AC8 (H2A clustered histone 8)
- TIPARP (TCDD inducible poly(ADP-ribose) polymerase)
- PTGDS (prostaglandin D2 synthase)
- CCNG2 (cyclin G2)
- H2BC21 (H2B clustered histone 21)
- CD9 (CD9 molecule)
- H2BC12L (H2B clustered histone 12 like)
- H2BC4 (H2B clustered histone 4)
- FNBP1 (formin binding protein 1)
- LBH (LBH regulator of Wnt signaling pathway)
- PIK3R3 (phosphoinositide-3-kinase regulatory subunit 3)
- GNAS (GNAS complex locus)
- SCPEP1 (serine carboxypeptidase 1)
- SECISBP2L (SECIS binding protein 2 like)
- ASMTL (acetylserotonin O-methyltransferase like)
- ALCAM (activated leukocyte cell adhesion molecule)
- PTGER4 (prostaglandin E receptor 4)
- KLHDC10 (kelch domain containing 10)
- PSAP (prosaposin)
- DDHD2 (DDHD domain containing 2)
- H2BC9 (H2B clustered histone 9)
- UBE2S (ubiquitin conjugating enzyme E2 S)
- H1-2 (H1.2 linker histone, cluster member)
- HDAC6 (histone deacetylase 6)
- GSN (gelsolin)
- IFT74 (intraflagellar transport 74)
- CES1 (carboxylesterase 1)
- EFNB2 (ephrin B2)
- DHDDS (dehydrodolichyl diphosphate synthase subunit)
- SLC31A2 (solute carrier family 31 member 2)
- ASS1 (argininosuccinate synthase 1)
- H2BC8 (H2B clustered histone 8)
- CCDC92 (coiled-coil domain containing 92)
- PNMA1 (PNMA family member 1)
- H2BC5 (H2B clustered histone 5)
- RPS6KA2 (ribosomal protein S6 kinase A2)
- CALM1 (calmodulin 1)
- H2BC12 (H2B clustered histone 12)
- SPINT2 (serine peptidase inhibitor, Kunitz type 2)
- H2AC6 (H2A clustered histone 6)
- DPYSL2 (dihydropyrimidinase like 2)
- FDFT1 (farnesyl-diphosphate farnesyltransferase 1)
- H3C10 (H3 clustered histone 10)
- RABGAP1 (RAB GTPase activating protein 1)
- IFI44L (interferon induced protein 44 like)
- ZNF331 (zinc finger protein 331)
- H2AZ2 (H2A.Z variant histone 2)
- RYBP (RING1 and YY1 binding protein)
- H2BC6 (H2B clustered histone 6)
- ALDH2 (aldehyde dehydrogenase 2 family member)
- GLG1 (golgi glycoprotein 1)
- GALC (galactosylceramidase)
- RAB11FIP1 (RAB11 family interacting protein 1)
- PNMA8A (PNMA family member 8A)
- IFI27 (interferon alpha inducible protein 27)
- CX3CR1 (C-X3-C motif chemokine receptor 1)
- ME1 (malic enzyme 1)

Decreased expression (115):
MAFF, COL6A2, LYZ, YTHDF1, ARG1, LTF, COL6A3, TNFRSF11B, PAICS, CD200, PXDN, C1R, DDX21, HACD3, DNAJC12, NOP16, SOD2, SRM, BMP2, F2RL1, CXCL2, LRRC17, ABLIM1, IL32, C1S,
TIAM1, PCOLCE, POLE2, TM4SF1, GUSBP3, PLBD1, LOC100505650, LEF1, CD24, MYC, SLCO4A1, COL4A1, COL4A2, F5, ALDH1A3, COL5A1, PLAAT4, ADM, CNN3, PYCR1, TMEM97, CA12, SLC39A14, MMP9, F12,
CXCL8, KCNMA1, RPL10, MMP11, MCM3, ABCC5, APOA2, MCM2, PSMB9, ITPR3, SORBS1, PSMB8, WNT5A, TNFAIP6, OSMR, LOX, WWTR1, CDK4, TYMS, USP6NL, CFI, CCL2, TTR, GBP1, VCAM1,
TLCD3A, DNAJA3, UGDH, PCNA, UGT2B28, ERAP1, MCM6, NNMT, DEPP1, FN1, NIBAN1, CFB, TCEAL9, IGFBP3, CXCL1, CRIP1, COL3A1, EIF5A, MAPK13, PCLAF, KRT23, MTHFD1, SERPINB2, LIF, ECM1,
SERPINE2, SNRPB, RGS2, FXYD5, SCEL, VCAN, SRPK1, FOSL1, HOXB7, COL1A2, NXT1, FGFR3, TNFRSF12A, IFRD2, ARL4C
